# BRD-K35945596

Organism: Homo sapiens
Source: Harmonizome dataset LINCS L1000 CMAP Chemical Perturbation Consensus Signatures
Set type: small molecule perturbation
Association: gene-small molecule associations by differential expression of gene following small molecule perturbation
Measurement: gene expression by L1000 assay

Increased expression (233):
ERBB3 SPON2 SLC10A1 UFM1 TACSTD2 LHFPL6 COL3A1 COL1A2 ELOVL5 ZAP70 IFITM1 IFT88 SPRY4 RASL12 MICU2 HTATSF1 CD19 ITGB1 SLC6A1 PCDH17 CFB ENTPD1 CD3D PLAAT4 MGP
COL6A3 CNOT6 LINC00574 SDS PLXDC1 CCR1 NEK2 COL15A1 CD46 WBP4 CFI CASQ2 KAZN CD247 PLA1A GOLGA2P5 CHODL CYP2D7 TNFSF10 MUC5B APOL6 PSG9 SUPT20H PGLYRP4 RCBTB2
AGL MAL CFAP74 CYP2J2 MS4A1 TKTL1 LRTM1 SPP2 SAP18 PLAT HSPB3 MID1 CXCR6 XPOT PLCB4 SULF1 KRT23 SLC6A12 CYP2A6 EDNRA ARHGDIB FOXF1 IFIT3 COL4A1 TMEM204
PSG5 DOCK9 PRR5 PTPN3 RAMP3 CP PSG4 SERPINB9 CD81 GADD45A ABCB4 SGK1 GYS2 RND3 PSG6 INO80D PZP USP14 TBC1D9 ITGA1 CPED1 PGRMC1 RAI14 SUCLA2 AZGP1
RAPGEF5 CORO2A CCDC7 RAP2B RCAN2 VWA1 UPB1 NUP153 PCDH7 CELSR1 OSBPL10 C6 RBM3 LIMS1 LPAR6 UBXN4 ADAM23 GRK4 GBA3 SERPINB1 NME5 DCHS1 SUPV3L1 NR1I3 NID2
OLFML1 MYH3 CENPF GUCY1B1 CYP2C19 TEX28 C8B IFIT5 MPZL2 ADGRA2 FETUB CHST2 GCLC SKAP1 GSTA3 MCAM CCDC102B LEF1 WNT11 GIMAP4 CDH1 RAB6A CD3E NGFR HABP2
SIGLEC9 KLKB1 TTN TSPAN12 BHMT2 TMEM14A DDX39A FXYD3 INHBA NR1H2 PSD3 DDX18 NT5C3A ANKRD34C C3 PSG7 RTN2 PLAG1 CEP57 DNAH2 ABCB11 RTP4 TBX5 PPFIA4 DDX60
SCD5 CDK8 TUBB1 TEAD3 HLA-DQB2 FN1 JAM3 GFOD1 ZMAT3 FCN3 MYOC GTF3A ADAM20 FILIP1L LPAL2 ENPEP CDH11 PAX5 PAM CYP1A2 NKX3-1 CD8A FOLH1B VWA8 HMGB1
KPNA3 NEDD4L ITGA8 AASDHPPT C8A DDX21 SOS1 ZNF280B CYP2B6 TRIM10 ZNF611 RUNX3 EPB41L2 KLHDC2 NRG1 FGF14 ACSM5 NEK11 DENND1C FMO3 CACNA2D2 CXCL8 ADAM19 ABCC6 RB1
LIMCH1 SPRY2 HOXB2 KIF3A EFNA5 RPH3A TPD52 LIMS3

Decreased expression (285):
RPS13, RPS27, MMP28, INKA2, RPL30, INTS3, LIPF, UNC119B, COASY, CCT4, TSPAN2, CST3, RPLP0, GRWD1, CELA2A, INSL5, PSKH1, FLAD1, GKN1, IL3RA, LRAT, MNMIP1, PPY, B3GALT1, CRYGB,
ATP8B3, SLC15A2, LDAH, MUC6, POLG, CLDN8, KLK1, SRF, MAP2K5, PCSK1N, DTX3, ITPKA, CBX6, CASC3, INS, CELA2B, ACOT11, VRTN, NIN, ELANE, PNLIPRP2, RPL39, TUFM, LSM14B, PNPLA2,
ABCD4, RPS27A, TSPAN4, GCG, TLE6, DMRT1, WDR25, CDC25A, TMEM164, GNA12, NOX5, SFXN3, CUZD1, SYTL2, ARL14, TBKBP1, CPA1, AZU1, CTSG, MYL7, PKDREJ, AACS, CCL27, NFKBIL1, PRTN3,
ACACB, SLC30A10, PAIP2B, PYY, CRACDL, GRTP1, OGFOD2, PNLIP, TWF2, CPVL, SLC39A14, H2BC13, HIC2, CHKA, SAA3P, SLC9A2, MROH9, SRSF5, KPTN, CDH9, TMEM147, ENTREP2, CCDC71, SLC12A1, GDAP1L1,
DHFRP3, RETN, BCL2L11, CA4, METTL25B, FKBP6, DCLRE1B, NDUFC1, LMO1, PTPRS, KLF3-AS1, CDY1, RPS4X, PLA2G1B, NDUFB4, PHLPP1, LINS1, CYP20A1, MTG1, CIDEC, ZNF646, ZDHHC7, PREB, CEBPA, ADCY8,
ERCC2, GPATCH3, ABRAXAS2, MCOLN1, CRHR1, PLTP, ZBTB14, GPS1, NMB, NEDD8, ASMT, ATP4A, MYL1, NPC2, RASA4, KCNC2, WDR76, PPIP5K1, MEPE, PLCXD1, MRPL36, SYNCRIP, TUBBP5, CIC, LRCH4,
ATP4B, GNG5, ATP5MC2, MYO5C, LIN28A, TRMT44, C3orf52, UQCRC1, ZNF197, SETD1A, APLP1, FAM53B, CHMP1A, VAV1, HHLA2, NPLOC4, DUSP9, POLD2, CTRL, JAM2, PCDHB3, TTI1, EXOC6B, IGSF1, MNX1,
H2BC11, POGK, ATP6V0A1, IGFLR1, USP21, IQGAP2, CDK4, FIRRM, DAPK1, NAGPA, MLX, CRYBB1, RPL28, ANGEL1, TRMT9B, UCP3, KRT3, SF3B4, SAE1, GPR25, ATXN7L3B, CLDN6, MBNL3, DPF1, OGFR,
SYT5, NPPB, DCTN2, SSTR2, VSIG10, MTNAP1, AGAP2, ATP5F1A, CTDSP2, ALKBH4, CHAF1A, RPS6KB2, SEC13, TOP3A, PCDHA9, UNG, ATP6V0E2, PTBP1, IBSP, PHLPP2, MS4A12, CTRB2, MBTPS1, MCOLN3, DLL3,
CENPI, E2F6, NOVA1, CBLIF, FOXJ2, CCL1, SLIT1, RBL1, ALDH6A1, SLCO5A1, DGKI, RDH5, IFNA2, TPH1, PI4KB, POU5F1P3, TRIM15, LRRC2, SNAPC2, TUBAL3, GPR85, PRSS3, PSMC3IP, CAMP, UBE2I,
NAGLU, HAND2, KCNK7, GCNT1, RBM17, MSL1, TYRO3, IQSEC2, ARF5, GRIK5, ZNF107, RAD52, AQP8, CD2BP2, CA2, GFER, ATG16L1, WDR37, GUCA2B, TIMM50, GABRB3, GMPPA, TCF15, CSNK1D, MAD2L1BP,
CPLX2, NDUFAF5, PNKP, ADTRP, RAB27B, SI, CPNE1, YIF1B, RPS3A, EGFL7
